# Samhd1 Peritoneal S1056 S1075 GSE41879 1

Organism: Mus musculus
Source: Enrichr library RNAseq Automatic GEO Signatures Mouse
Set type: genes differentially expressed between conditions of a GEO RNA-seq study

Up-regulated or higher (250):
1600014C10Rik, AC132444.1, AC133103.1, AC168977.1, AC182748.2, Adam33, Adar, AI607873, AI987944, AIM1, Akr1b10, Apool, Ascc3, Atp5mg, Atp6v1e1, AW146154, Axl, B2m, Bbip1, BC094916, Bloc1s6, Casp4, Casp8, Ccnl1, Ccr5,
Cd48, Cers6, Clec2d, Clec4a3, Cmpk2, Cnot2, Col16a1, Csprs, Ctsh, Ctss, Daam1, Daxx, Dck, Ddx24, Ddx60, Dhx58, Dtx3l, Eif2ak2, Epsti1, Evi2b, Fcf1, Fcgr1, Fcgr4, Fpr2, Gbp3,
Gbp5, Gbp6, Gbp7, Gbp9, GM11518, Gm12187, Gm12250, Gm14403, Gm14421, Gm15387, Gm15433, Gm15931, Gm16363, Gm2420, Gm2619, Gm28661, Gm29216, Gm43802, Gm4841, Gm5431, Gm5970, Gm6548, Gm7592, Gm7609, Gm8113,
Gm8369, Gm8741, Gsap, Gvin1, Gvin2, Gvin3, H2-M3, H2-Q10, H2-Q4, H2-Q5, H2-Q6, H2-Q7, H2-T24, H2bc6, Helz2, Herc6, Hmox2, Ifi203, Ifi203-ps, Ifi204, Ifi205, Ifi206, Ifi208, Ifi209, Ifi211,
Ifi213, Ifi27l2a, Ifi35, Ifi44, Ifi47, Ifih1, Ifit1, Ifit2, Ifit3, Ifit3b, Igsf6, Igtp, Iigp1, Iigp1c, Il13ra1, Il15, Irf7, Irf9, Irgm1, Irgm2, Isg15, Itgb7, Mpp1, Klra2, Krt10,
Lgals3bp, Lilrb4b, Lpxn, Ly6e, Ly86, Mdp1, Mefv, Mgst1, Mndal, Morc3, Mrpl16, Mrpl30, Mrps15, Ms4a6b, Ms4a6c, Ms4a6d, Mx1, Mx2, Nmi, Nampt, Nlrc5, Oas1a, Oas1c, Oas1g, Oas2,
Oas3, Oasl1, Oasl2, Or5au1, Oser1, Parp11, Parp12, Parp14, Parp2, Parp9, Pde7b, Phf11a, Phf11b, Phf11c, Phf11d, Pibf1, Pnp, Pon3, Pot1b, Ppa2, Ppia, Psma2, Psmb9, Psme1, Rab7,
Radx, Rigi, Ripk1, Ripk3, Rnf213, Rpl10a, Rpl14, Rpl15, Rpl17, Rpl23a-ps3, Rpl29, Rpl37a, Rpl38, Rpl7, Rps24, Rps27, Rps4x, Rsad2, Rtp4, Rtraf, Samd9l, Sass6, Sec61g, Siglec1, Sirpb1c,
Skint3, Slc28a2, Slfn1, Slfn2, Slfn4, Slfn5, Slfn8, Sp100, Sp110, Sp110-ps1, Sp140, Sp140l2, Stat1, Stat2, Stx16, Sycp1, Tap1, Tent4a, Tgtp2, Tmem70, Tmprss11b, Tomm7, Tor3a, Tpst1, Trafd1,
Trex1, Trim12a, Trim12c, Trim21, Trim30a, Trim30b, Trim34a, Trim5, Tubb3, Ube2l6, Usp18, Xaf1, Zbp1, Zc3hav1, Zfp35, Zfp472, Zfp493, Zfp619, Zfp639, Zfp72, Zfp825, Zfp955a, Zfp971, Zfp992, Znfx1

Down-regulated or lower (250):
2900026A02Rik, Aatk, Acbd6, Acr, Adgrl1, Ankrd52, Anpep, Arhgap32, Arl8a, Atf5, Atxn1l, Bag6, Bcl11a, Bicra, Brd4, CAAA01147332.1, Calm2, Caskin2, Cbarp, Ccm2l, Cdkn2a, Cdkn2b, Cecr2, Celsr2, Cfap61,
Cic, Ckap4, Clec9a, Cltb, Cmip, Cntd1, Cpne1, Cracd, Creb3l1, Ctnnd1, Cuedc1, Dab2ip, Dag1, Dchs1, Ddah2, Dip2b, Dock4, Dohh, Dvl3, Egfl7, Eif4ebp2, Epn1, Etv5, Fam120a, Fblim1,
Fbrs, Fbxl3, Fem1a, Fgd5, Fgfr1, Fgl1, Fitm2, Fn1, Foxp4, Gabbr1, Gata6, Glcci1, Gm12960, Gm14176, Gm14308, Gm14740, Gm15427, Gm19680, Gm21596, Gm4332, Gm5620, Gm6055, Gm7332, Gm8203, Gm9843,
Gnl1, Grip2, Gse1, Gspt2, H2-Ob, Hapln4, Hdac7, Hddc3, Hectd4, Helz, Hhex, Hnrnpa0, Hnrnpul1, Hoxc4, Htr2a, Ica1l, Igfbp4, Ints5, Itgb4, Jcad, Kcnab3, Kcnc3, Kctd7, Kdm6b, Khsrp,
Kif1c, Kifc3, Klf7, Kmt2b, Kmt2d, Lamb2, Laptm5, Ldlrap1, Lefty1, Lrch4, Lrp1, Lrrc32, Mafg, Map3k10, Map4k4, Marchf8, Mark4, Mbd6, Mcu, Med13l, Mex3d, Mfge8, Mfng, Mical3, Micall2, Midn,
Mllt6, Mnt, Myo18a, Myo1d, Nacc2, Ncdn, Nckap5l, Ncor2, Ndufb2, Nf2, Nfe2l1, Nfia, Nfic, Nfix, Nkd1, Nol3, Nol6, Nos1ap, Sf1, Pabpc4, Pcnx3, Peak1, Pear1, Pet117, Phlda3,
Pi16, Pigt, Pitpnm2, Pofut1, Pom121, Ppm1b, Ppp1r16b, Ppp1r9b, Prag1, Prr12, Prrc1, Prrc2a, Prrc2b, Psenen-ps, Ptp4a3, Qpctl, Rabac1, Rabl6, Rapgef1, Rcan3, Rnaseh2c, Rnf26, RP23-145I16.3, Rpl18, Rps27rt,
Rps6kc1, S2bpcox16, Samhd1, Scaf4, Scamp3, Scn4a, Sco2, Shf, Sik3, Sipa1l3, Sla2, Slc25a43, Slc27a4, Sat2, Slc68a1, Smad6, Smad7, Sntb1, Sox7, Sphk2, Spred2, Srcap, Srf, Stab1, Stard13,
Suox, Sys1, Szt2, Tbc1d16, Tdo2, Tet3, Tex2, Tlcd5, Tle5, Tmem164, Tmem238, Tmem98, Tmprss11g, Tmprss3, Tmtc2, Tnfrsf13c, Tnfsfm13, Tnrc18, Tnxb, Tox2, Tpcn1, Tpt1-ps3, Trim2, Trim8, Trir,
Tsc22d4, Tspan7, Ttc28, Tulp4, Ubald2, Ubash3a, Ube2m, Ubxn11, Uck2, Ulk4, Vasn, Vwa7, Wdfy3, Wdr89, Wiz, Wwc2, Zbtb21, Zbtb7a, Zc3h4, Zfhx2, Zfp503, Zfp580, Zfp628, Zmiz2

Study: GSE41879
